H2BC12
Homo sapiens, CM4AI KOLF21J CRISPRi Gene Perturbation Atlas, Harmonizome

Up-regulated genes (226):
ABCA13, ABCA8, ACADL, ACADM, ACADS, ACR, ACSM1, ADGRG3, ADH6, ADTRP, AIPL1, ALDH16A1, AMDHD1, ANKK1, ANKLE2, ANKRD40, ARCN1, ARHGAP40, B4GALNT1, BRINP2, C11orf96, C1QL2, C2orf42, CA3, CASP2,
CCDC17, CCDC183, CCDC190, CCDC198, CCIN, CD209, CD6, CDH10, CDH12, CELA1, CEP162, CEP295NL, CFAP298, CFAP43, CGB7, CHAD, CIMAP1C, COL19A1, COL5A3, COX7A1, CRHBP, CT55, CXCL13, CYP2E1, DAO,
DPRX, DUOX2, DYNAP, EIF2AK3, EMP1, EPCIP, EPGN, ERVV-1, EXOC3L1, FAM171A1, FAM181B, FAM209A, FBXO11, FBXO40, FBXO44, FNDC8, FNTA, FRK, FUT6, FXYD3, FXYD7, GABRR2, GALNT18, GBP7, GJB3,
GLUD2, GOLGA8R, GPR35, GRM4, GSTT2B, H3-7, H3C3, H4C14, HBG2, HIGD2B, HNF4A, HNRNPA1L2, HRH4, HSD17B13, HSPB2, IFIH1, IFITM5, IP6K3, IQUB, ITGA8, KCNE1, KCNK7, KCNMB1, KCNV1, KLRF1,
KRT80, KRTAP5-11, LARGE2, LCT, LOC124906010, LRRC38, LTBP1, LY9, LYL1, MAP1LC3C, MAS1, MCHR1, MFAP5, MKRN3, MORN5, MPP4, MRLN, MS4A6E, MSX1, MUC6, MUSK, MXD4, MYH15, MYLK2, MYMK,
MYO16, MYOC, NFXL1, NIPA1, NKX3-1, NOPCHAP1, NOTCH3, NRGN, NUDT21, NWD2, OPRL1, OR4D1, OR52N2, OR6B1, OSGIN1, PAX9, PCDHA7, PCDHGA9, PCDHGB1, PGAM4, PGM2, PHOSPHO1, PKDREJ, PLCZ1, PNLIPRP2,
PPARA, PRAP1, PRELP, PROC, PROZ, PRRT1B, PRSS22, PTGFR, PTPRC, RAB7B, RAD18, RASAL3, RBBP4, RBM20, RFX6, RHOH, RMI2, RMND1, RND1, ROBO4, ROS1, RSPH10B, SAMD5, SEC31A, SEL1L2,
SERTAD4, SIGLEC15, SLAMF1, SLC11A1, SLC22A1, SLC23A3, SLC24A2, SLC34A1, SLC39A5, SLC5A9, SLC6A2, SLC9A7, SLCO3A1, SMKR1, SOFU1, SPACA9, SPINK6, SPINT4, SPMIP10, SRGAP1, ST8SIA4, STOX1, SULT2A1, SUPT3H, TADA2A,
TAF1D, TAS2R13, TAS2R19, TECTB, TIE1, TLCD5, TMEM121, TMEM150A, TMEM255A, TNFRSF9, TOP1, TRIM10, TRPC5OS, TSGA10IP, TSSK4, TUBGCP4, TXNIP, TXNL4B, VEGFD, WFDC13, ZBTB16, ZNF366, ZNF441, ZNF534, ZNF561,
ZNF664-RFLNA
